MCF7 AR-42 100NM 24H
Homo sapiens, Enrichr library Sciplex Drug Perturbation Signatures 2025

Set type: genes differentially expressed after treatment with a drug or compound
Resource: https://jaspar.elixir.no/

Up-regulated or higher (499):
ABCA12, ABCC1, ABCC5, ABHD11, ABHD17B, ABI2, ABLIM1, ACSF2, ACTG1, ACTN4, ADAM15, ADAMTS19, ADAMTS6, ADCY5, ADGRG6, ADGRL1, ADGRV1, AEBP2, AFF1, AGO4, AGR2, AIG1, AKIRIN2, ALPK1, AMIGO2,
ANKRD50, ANO6, ANXA2, APLP2, APMAP, APOLD1, AQP3, AREG, ARHGAP12, ARHGAP32, ARHGEF10L, ARID2, ARID5B, ARL6IP5, ARL8B, ARMH1, ARPC2, ATL2, ATP5F1E, ATP6V0A1, ATP6V0B, ATP6V1F, ATRNL1, ATXN1, AUTS2,
B2M, B4GALT1, BACE2, BASP1, BAZ2A, BBX, BCAS4, BCL9, BICDL2, BLVRB, BMERB1, BMP5, BRWD3, BST2, CAP1, CAPN8, CAV1, CCDC148, CCN5, CD109, CD24, CD2BP2, CDC25B, CDC50A, CDH15,
CDH18, CDV3, CERCAM, CGN, CHST11, CHSY1, CLDN4, CLU, CNNM2, COBLL1, COL4A5, COL4A6, COPA, COX6C, CPEB3, CPNE4, CRIM1, CRKL, CRYBG1, CSRP1, CTSA, CTSD, CTTNBP2NL, CYP1B1, CYP24A1,
DAAM1, DBN1, DBNDD1, DCLK1, DEGS2, DENND2C, DGKZ, DHRS2, DHX40, DKK1, DNAJC10, DNASE1L1, DNMBP, DPM2, DSCAM, DSG2, DST, DSTN, DTNA, DUSP16, DYNC2H1, EEF1A2, EEIG1, EEIG2, EFNA5,
EGR1, EGR3, EIF3G, EIF3H, ELF3, ELOVL6, ENAH, ENO1, EPB41, EPB41L1, EPB41L5, EPPK1, EPS15L1, ERBB4, ERC2, ERCC1, ERCC2, ERG28, ERLIN2, ERRFI1, EYA3, FAM184A, FAU, FBXL2, FBXO11,
FER, FGGY, FHIT, FILIP1L, FLNA, FLOT1, FN1, FNIP2, FOS, FOSB, FOXA1, FOXP1, FRA10AC1, FRAS1, FRK, GAB2, GDF11, GDPD1, GFRA1, GLCCI1, GLRA3, GNS, GPC6, GPN2, GPRC5A,
GRAMD1A, GREB1, GRHL2, GRIPAP1, GRN, H2AJ, H2BC8, HIF1A, HIP1, HIPK2, HLA-B, HMCN1, HSD17B4, HSH2D, HSPA4, HSPB8, IER3, IFIH1, IFT88, IGF1R, IGF2BP2, IGF2R, IGFBP4, IGFBP5, IGSF1,
IRF2BPL, IRS1, ISG20, ISOC1, ITGAV, ITPKC, JAZF1, JDP2, JPT1, KCNK6, KDM5B, KDM7A, KIAA0232, KIAA0513, KIAA1217, KIF27, KIF5C, KLF6, KMT2E, KRT18, KRT19, KRT8, KRT80, KYNU, LAMB3,
LDAH, LDLR, LGALS1, LIN7A, LMNA, LOC102724023, LPP, LRRFIP2, MACC1, MALRD1, MAML2, MAN2B1, MAP1B, MAP3K14, MAPK10, MAPKAPK2, MAPT, MARCHF7, MAST4, MB21D2, MBD5, MBNL2, MBOAT1, MCL1, MDK,
MED13L, METAP2, MGLL, MICU1, MIDEAS, MKNK2, MLXIP, MORF4L2, MPP2, MREG, MRTFA, MUC1, MUC16, MUSK, MVP, MYADM, MYH9, MYL12A, NAALADL2, NAV1, NCAM2, NCEH1, NCOA3, NDUFB7, NEBL,
NECAB1, NEDD9, NEK8, NEMF, NME7, NOS1AP, NR2F2, NR4A1, NR6A1, NRAS, NRCAM, NRIP1, NT5C2, NT5E, NUBPL, NUFIP2, OCLN, ORAI2, PABPC1, PACS1, PALLD, PAPSS2, PARD6B, PAWR, PBX1,
PCDHB16, PCED1B, PDCD4, PDE5A, PDLIM5, PERP, PGPEP1, PGR, PHF21A, PIP4K2A, PIP5K1A, PKIB, PKN1, PLD3, PNKD, PPM1E, PPP2R2A, PRKD2, PRLR, PRPF40B, PRRT3, PSME4, PTGR1, PTPRK, PUM1,
PYGL, QPRT, RAB11FIP1, RAB29, RAB31, RAB7A, RAB8B, RABAC1, RALA, RASSF3, RBM26, RBM47, RBMS2, RDX, RERE, RFX3, RHBDD1, RHOB, RHOC, RIMS2, RIPK2, RIPOR3, RMND5B, RNF150, RNF181,
RNF223, RNF43, RORA, RPL11, RPL27, RPL35A, RPL7L1, RPS4X, RPS6KA2, RPS6KA3, RPS7, RUNX1, S100A10, S100A14, SACK1B, SAMD12, SAMD4A, SAP30BP, SCD, SCD5, SCPEP1, SEMA3B, SEMA3C, SEMA3F, SEZ6L2,
SFTPA2, SGCG, SIAH2, SLC23A1, SLC25A25, SLC25A42, SLC37A1, SLC38A1, SLC38A2, SLC4A10, SLC6A14, SLC9A1, SLC9A2, SMARCD3, SMIM14, SNX27, SNX30, SOX4, SPATA17, SPOPL, SPTBN1, SPTSSB, SREBF1, SRGAP1, ST13,
STAT2, STC1, STC2, STK40, STT3B, STX10, STX12, SUCO, SULF1, SYDE2, SYNJ2BP, SYTL2, SYTL5, TACC2, TACSTD2, TANC2, TBC1D9, TBL1X, TBL1XR1, TCEA2, TEAD1, TET2, TFPI, TGFB2, TGOLN2,
THBS1, THRB, TIGAR, TIMP2, TIMP3, TLCD2, TM7SF2, TMED10, TMED8, TMEM132A, TMEM135, TMEM154, TMEM161A, TMEM181, TMEM54, TMEM64, TNFRSF11B, TNIK, TNNT1, TNRC6B, TOR1AIP1, TOR1AIP2, TPD52, TPM1, TPM4,
TRAK1, TRAK2, TRERF1, TRIM14, TRIM2, TRPC4AP, TSC22D2, TTBK2, TTC28, TUBA1A, TUFT1, TUT7, TXNIP, TXNRD1, UBL3, UBL4A, UGDH, UGGT2, USP40, USP9X, UVRAG, VAMP8, VCL, VGF, VMP1,
VOPP1, VPS9D1, WDR41, WEE1, WIPI1, WWP1, WWTR1, XKR6, YWHAQ, YWHAZ, ZBTB20, ZBTB46, ZFP36L2, ZKSCAN1, ZMYM5, ZMYND8, ZNF155, ZNF217, ZNF703, ZNF821, ZNF839, ZNHIT1, ZNRF2, ZSWIM4

Down-regulated or lower (500):
TOP2A, PIEZO1, TMEM245, GREB1L, SDK1, SLTM, TTF2, TUBA1B, PKP4, ENOSF1, SNTB2, PLCB1, GAREM1, HECTD4, CNKSR3, TBC1D5, EMC10, PDZRN3, CELF1, PATJ, PREX1, CACNG4, YY1, SKP1, TRIO,
RAPGEF1, ASPM, SUPT16H, PMEPA1, KAT6B, AGAP1, TMBIM6, PSEN1, CSE1L, ANAPC5, CTCF, WDR70, TMEM87A, NFAT5, HSPA9, HACD2, MYOF, NIPBL, HP1BP3, PCBD2, HSP90B1, MCCC2, GSPT1, KPNB1, PCNT,
HSP90AA1, SRSF4, NCOR1, SPOP, GSE1, SPATS2, HOMER2, LPCAT1, HELZ, SIDT1, MBNL1, GDI2, ATP2A2, RPL30, GRB2, TET3, MYO5C, INPP4B, SPRED2, ZFR, TRIM28, NCKAP5, ASH1L, HS3ST3A1, GNPDA1,
NDUFAF6, DHTKD1, FGF12, PA2G4, HDGFL3, PRKAR2A, PDIA6, CBX5, IQANK1, GTF2I, AK1, HDLBP, APPBP2, TMCC1, VPS53, GAN, GPBP1, PLCB4, ATG7, PHC3, DIAPH1, RPS9, SUMF1, PRIM2, ARFGEF1,
DOCK1, RGS6, CAMKMT, SPIDR, MLPH, SUCLG2, FANCC, UBR3, GMDS, ABL1, PSMA7, UBC, GPHN, PUS7, SON, ZCCHC7, EPHA6, NUP153, PRKAR1B, TTC17, CYRIB, RSL1D1, BIRC6, MON2, SND1,
TMPO, DNAJC5, RPL32, PTK2, CENPF, TSC22D1, INTS2, DTNB, RACK1, SF3B3, CEP128, PITPNC1, NXNL2, ZMYM2, VPS13B, RPL37A, ATRX, FRMD5, PSMD5, PPM1B, SLC25A2, NFATC3, CSDE1, PLEKHA7, BMP7,
MAGI3, HERC1, HECTD1, MSI2, DIP2A, MTCH2, PRR11, MAP4K3, PKN2, BAZ2B, IVD, ASAP1, GPATCH2, MYO1D, SHANK2, SIPA1L3, CCDC170, BSG, RAB22A, KIF5B, ZBTB1, ASF1B, MSH2, TMEM131, HNRNPK,
NHERF1, PRRC2C, PARD3B, MIS18BP1, NHSL1, AGO3, IFI6, XIAP, TRPM7, DDX6, ARMC9, ARTN, CREBBP, MACROD2, SMC4, BRIP1, PTMA, LDLRAD4, RNASE3, P4HB, ATP9A, SOS1, ZNRF3, MEF2A, DNAAF9,
MED13, R3HDM1, PTPRF, TTC3, SENP6, R3HDM2, CLASP1, TNPO1, LNPEP, RPS2, CUL5, YLPM1, KMT2C, CAMSAP2, CLTC, RPS14, RPL35, DLG1, APBB2, DSPP, PPP4R3A, DNAJC1, SULF2, TCF25, ZNF638,
LRCH3, DGKH, ATOSA, SCARB1, RPS21, SRRM2, RPRD2, PDS5A, REV3L, ATXN2, RAD51C, ACACA, FBXO42, PIGL, HNRNPA1, FAM222B, DENND1A, AKAP9, NPM1, TAPBP, MAST2, NCOA2, CCSER1, PSMD6, WWC1,
ANKRD17, MACROD1, CCND1, EDF1, GNAS, RNF216, SIPA1L1, SLC24A3, DHDDS, VAPB, DIDO1, EVL, WDR20, GTF2IRD2B, BPTF, SEC61A1, AHCYL2, PPM1D, ATXN7L1, TUBB4B, NUP160, CADM1, COMMD10, BICRAL, GNAQ,
ZMYND11, NUCKS1, ZBTB35, PKM, STAG2, CCDC14, SET, TPT1, LRIF1, FNBP4, TFRC, EHBP1, OS9, SETX, CFAP44, ANLN, ARID1B, RTN4, CENPP, ZMYM4, SLC1A5, MCM7, ANP32B, WNK1, CTNND2,
PTPRG, GNA14, CLASP2, EEA1, SETD5, KIF20B, BAZ1A, UBB, TUBB, NRG3, RSF1, ELOF1, VSIG10, LCOR, EXOC4, PDE8A, TFF3, HSPD1, SMYD3, NPAS3, CD81, CYBA, SYCP2, SYNE2, EZH2,
ELP2, WWC2, TRIM33, NCAPG2, MARK3, EIF4G1, ARL15, HNRNPAB, ANKRD11, MAPKAP1, NAP1L1, UBE2D2, PPP1R12A, MDM2, GALNT10, SCUBE2, CCNI, RFX7, SETD2, ZBTB7A, RAB11FIP3, CELSR1, ESR1, RPS11, TOP1,
BRWD1, SEC11A, FLNB, MRPL13, CHLSN, FAF1, CELSR2, PFKL, NT5DC1, MKI67, SMURF2, ELAPOR1, LMBR1, PRPF3, RPS29, KANSL1, RNF115, SKA2, IMMP2L, CEP350, NSD1, PTGES2, HLCS, PRKDC, RFWD3,
RAB10, GAPDH, HEATR6, PHACTR4, QKI, GSK3B, HSPB1, TRAPPC9, MCM4, FNBP1, CST3, KDM2A, SCFD1, LY6E, GABPB2, RASAL2, ILF3, SNX4, MTCL2, RBM25, TYW1, ACBD6, PPP1R13B, VDAC2, PAFAH1B1,
ALMS1, STK24, HSP90AB1, PTPRA, CUX1, AP3B1, RALGAPA1, SSR4, DCAF7, NCOR2, AP1G1, RABGAP1, SBNO1, EMP2, BRCA2, FUS, CD151, LARGE1, DIAPH3, BRI3BP, VKORC1L1, TP53, NEO1, PLEC, ARSD,
ADNP, VPS72, THSD4, LLGL2, TPR, HNRNPC, NT5C3A, NAA25, PPP6R3, RPS6, TIAM1, MGMT, AVL9, RABEP1, SERPINA2, HELLS, NOP58, FBXL17, USP34, STXBP5, CMIP, MYBL2, CRTC1, SYT1, STRBP,
RPL15, PARD3, SEPTIN9, CNOT4, KMT5B, IMMT, UBAP2, TFF1, BDP1, DNM2, TRIM27, MAN2A1, STAU1, EIF3B, FAM120A, RCOR1, PPDPF, FMN1, SRPK2, PPP6R2, BTBD7, TRIM37, RPLP1, AKAP13, WWOX,
RANBP17, BCAS1, CLSTN1, PLXDC2, BAZ1B, CCNY, RBM39, AKAP10, HNRNPA2B1, BMPR2, PDS5B, ZNF407, PCSK6, MROH1, GLG1, RAPH1, FBP1, ATP5MF, ATAD2, JMJD1C, JARID2, ATXN7, POLK, FANCI, APRT
